CPC018 A549 6H-trichostatin a-10.0
Homo sapiens, Enrichr library LINCS L1000 Chem Pert

Set type: genes differentially expressed after treatment with a drug or compound
Resource: https://clue.io/

Up-regulated or higher (132):
C10orf95 NOLC1 ELK1 TBC1D9B ANGEL2 ZSCAN32 ACKR4 MLLT11 CCKBR DDX52 ERBB3 ALAS1 PRKCQ RETREG2 PTPN12 CALCRL ARHGAP11A FAH P4HTM ATP13A1 NRG1 XK CA14 KCNJ13 CLASP2
DHRS12 ZNF821 ZNF862 FBXL12 FZD9 CA12 DICER1 VCAM1 EMG1 ALDOB TGOLN2 NPY MAP2K2 MEIS3P1 COL18A1 ACOX3 FOSL2 APBB2 BAX BHMT2 CCNA1 DSTNP2 GADD45A CUL4A ALOX15
CLEC4A PTPRC MACROH2A1 KCNQ1 CDS2 CCNA2 GHR EDA DMTN GNAI3 NBR1 TAF9B HCG4B EPOR ITPR2 NCR3 KIAA0753 COPS7B MAP3K4 DST CAMK2B SCARB1 NAXD IGHM ATP6V0A2
HSP90AA1 ARF3 HBS1L MCOLN1 BAP1 CPN2 TEDC2 FBXO24 EXPH5 C9orf40 SYNRG PAGR1 MTMR7 GNAQ WASHC3 CS BNIP3 H2AX COCH ZNF83 ZNF586 GNAI2 APLNR TCP11L1 F7
FRS2 WIPI1 FAM182B ELP4 ANKRA2 REEP4 LOC220594 DGCR8 POGLUT2 BPESC1 GATD3 ACAT2 PLS1 KCNK10 LHFPL6 HAB1 HERC6 GOLGA1 GTF2H3 COL1A1 CRH CYP3A43 AIRIM EIF2D CACNA1D
DNASE1L3 NABP2 HLA-F-AS1 AKR1C2 ARHGAP28 ZNF91 IGFBP1

Down-regulated or lower (132):
- GAPDH (glyceraldehyde-3-phosphate dehydrogenase)
- IL15 (interleukin 15)
- SNHG20 (small nucleolar RNA host gene 20)
- AASDHPPT (aminoadipate-semialdehyde dehydrogenase-phosphopantetheinyl transferase)
- KBTBD2 (kelch repeat and BTB domain containing 2)
- MBNL1 (muscleblind like splicing regulator 1)
- UGCG (UDP-glucose ceramide glucosyltransferase)
- ERAP1 (endoplasmic reticulum aminopeptidase 1)
- PGGT1B (protein geranylgeranyltransferase type I subunit beta)
- HBB (hemoglobin subunit beta)
- MYO1F (myosin IF)
- POLR2E (RNA polymerase II, I and III subunit E)
- ATRAID (all-trans retinoic acid induced differentiation factor)
- ELK4 (ETS transcription factor ELK4)
- UQCRC2 (ubiquinol-cytochrome c reductase core protein 2)
- EDA (ectodysplasin A)
- FDFT1 (farnesyl-diphosphate farnesyltransferase 1)
- ADSL (adenylosuccinate lyase)
- DPF2 (double PHD fingers 2)
- CDHR1 (cadherin related family member 1)
- CALY (calcyon neuron specific vesicular protein)
- CLN5 (CLN5 lysosomal BMP synthase)
- ARHGAP25 (Rho GTPase activating protein 25)
- PIGV (phosphatidylinositol glycan anchor biosynthesis class V)
- GUF1 (GTP binding elongation factor GUF1)
- USP14 (ubiquitin specific peptidase 14)
- JMJD6 (jumonji domain containing 6, arginine demethylase and lysine hydroxylase)
- SH3BP5 (SH3 domain binding protein 5)
- ARHGAP33 (Rho GTPase activating protein 33)
- LPGAT1 (lysophosphatidylglycerol acyltransferase 1)
- CTNS (cystinosin, lysosomal cystine transporter)
- TSPAN4 (tetraspanin 4)
- ACSBG1 (acyl-CoA synthetase bubblegum family member 1)
- XBP1 (X-box binding protein 1)
- RFX5 (regulatory factor X5)
- BMP4 (bone morphogenetic protein 4)
- OPLAH (5-oxoprolinase, ATP-hydrolysing)
- NCK2 (NCK adaptor protein 2)
- FHL2 (four and a half LIM domains 2)
- AIMP2 (aminoacyl tRNA synthetase complex interacting multifunctional protein 2)
- MAPKAPK2 (MAPK activated protein kinase 2)
- DDX28 (DEAD-box helicase 28)
- ATP6V1D (ATPase H+ transporting V1 subunit D)
- FAM32A (family with sequence similarity 32 member A)
- CDK5RAP3 (CDK5 regulatory subunit associated protein 3)
- AURKA (aurora kinase A)
- IFNGR1 (interferon gamma receptor 1)
- APOBEC3G (apolipoprotein B mRNA editing enzyme catalytic subunit 3G)
- PC (pyruvate carboxylase)
- GAS2 (growth arrest specific 2)
- JPT2 (Jupiter microtubule associated homolog 2)
- PCM1 (pericentriolar material 1)
- NOC2L (NOC2 like nucleolar associated transcriptional repressor)
- CLDN7 (claudin 7)
- B3GALT1 (beta-1,3-galactosyltransferase 1)
- ATP6V0E2 (ATPase H+ transporting V0 subunit e2)
- BRF2 (BRF2 general transcription factor IIIB subunit)
- METRN (meteorin, glial cell differentiation regulator)
- BBIP1 (BBSome interacting protein 1)
- CTRB2 (chymotrypsinogen B2)
- GNPDA1 (glucosamine-6-phosphate deaminase 1)
- ADAM11 (ADAM metallopeptidase domain 11)
- CUL4B (cullin 4B)
- DNAJC4 (DnaJ heat shock protein family (Hsp40) member C4)
- KRT8P12 (keratin 8 pseudogene 12)
- PSMC6 (proteasome 26S subunit, ATPase 6)
- CD81 (CD81 molecule)
- FGA (fibrinogen alpha chain)
- CFAP68 (cilia and flagella associated protein 68)
- RAC2 (Rac family small GTPase 2)
- EHMT1 (euchromatic histone lysine methyltransferase 1)
- ALDOB (aldolase, fructose-bisphosphate B)
- TAPBPL (TAP binding protein like)
- BMP6 (bone morphogenetic protein 6)
- AXIN1 (axin 1)
- CETN2 (centrin 2)
- FKBP4 (FKBP prolyl isomerase 4)
- PUS7L (pseudouridine synthase 7 like)
- ACTR2 (actin related protein 2)
- EIF5A (eukaryotic translation initiation factor 5A)
- NIPSNAP1 (nipsnap homolog 1)
- STAT5B (signal transducer and activator of transcription 5B)
- KCTD5 (potassium channel tetramerization domain containing 5)
- UBE3C (ubiquitin protein ligase E3C)
- BHLHE40 (basic helix-loop-helix family member e40)
- HLA-DRA (major histocompatibility complex, class II, DR alpha)
- RECK (reversion inducing cysteine rich protein with kazal motifs)
- MPP3 (MAGUK p55 scaffold protein 3)
- FOXI1 (forkhead box I1)
- SGF29 (SAGA complex associated factor 29)
- ARID5B (AT-rich interaction domain 5B)
- PRR15L (proline rich 15 like)
- CLEC7A (C-type lectin domain containing 7A)
- CASKIN2 (CASK interacting protein 2)
- TMCO1 (transmembrane and coiled-coil domains 1)
- TUBB6 (tubulin beta 6 class V)
- TP53BP1 (tumor protein p53 binding protein 1)
- CGGBP1 (CGG triplet repeat binding protein 1)
- CLOCK (clock circadian regulator)
- ASGR1 (asialoglycoprotein receptor 1)
- PTGES (prostaglandin E synthase)
- GPAA1 (glycosylphosphatidylinositol anchor attachment 1)
- IPO7 (importin 7)
- DNAI2 (dynein axonemal intermediate chain 2)
- NMT1 (N-myristoyltransferase 1)
- BMP7 (bone morphogenetic protein 7)
- CAPN1 (calpain 1)
- NUS1P3 (NUS1 pseudogene 3)
- BAHCC1 (BAH domain and coiled-coil containing 1)
- KCND3 (potassium voltage-gated channel subfamily D member 3)
- ITCH (itchy E3 ubiquitin protein ligase)
- H3C8 (H3 clustered histone 8)
- TMEM258 (transmembrane protein 258)
- KNG1 (kininogen 1)
- DMAC2L (distal membrane arm assembly component 2 like)
- BNC2 (basonuclin zinc finger protein 2)
- RPAP1 (RNA polymerase II associated protein 1)
- EP300 (EP300 lysine acetyltransferase)
- PRKAR1B (protein kinase cAMP-dependent type I regulatory subunit beta)
- ERLIN1 (ER lipid raft associated 1)
- ALX3 (ALX homeobox 3)
- AKTIP (AKT interacting protein)
- MTCL1 (microtubule crosslinking factor 1)
- IPO9 (importin 9)
- ITFG2 (integrin alpha FG-GAP repeat containing 2)
- DDX3X (DEAD-box helicase 3 X-linked)
- METTL4 (methyltransferase 4, N6-adenosine)
- PRL (prolactin)
- CLN3 (CLN3 lysosomal/endosomal transmembrane protein, battenin)
- CCL5 (C-C motif chemokine ligand 5)
- AASS (aminoadipate-semialdehyde synthase)
- ACTN4 (actinin alpha 4)
